# Carboplatin-5 mg/kg in Saline-Rat-Kidney-28d

Organism: Rattus norvegicus
Source: Enrichr library DrugMatrix
Set type: genes differentially expressed in rat or human cells and tissues after a compound
Resource: https://ntp.niehs.nih.gov/drugmatrix/

Up-regulated or higher (284):
RGD1564906, Dnpep, Npm1, Cd63, Pbld1, Eef1b2, Psmb3, Pklr, Med20, Fh, Srp72, Sostdc1, Ndufa10l1, Prkab1, Dennd6a, Plk2, Dst, Hmgn1, Zfp180, Spon1, Tns1, Sult1c2a, Zfp36l1, Ccng1, Atp6v1a,
Arhgdib, Usp5, Cyp2e1, Dstn, Septin4, Acly, Shank3, Stmn1, Akr7a3, RT1-Da, Sparc, Klhdc8a, Phlda1, Ncbp1, Mat2b, Mgmt, Ldhb, Rps8, Tmt1a, Tubb4b, Umod, Col4a5, Krt7, Churc1, Plpp2,
Fbxw5, Arl2bp, Mpc1, Tmem205, Rnf166, Cdh1, Isyna1, Tmbim6, Arhgef18, Btf3, Ethe1, Snn, Atp1b3, Fbxo11, Ndfip1, Cxxc5, Mrpl28, Sf3b2, Lamp1, Gnb1, Vps29, Arl1, Eif5, Pts, Cltc,
Mob4, LOC685548, Cdc50a, Perp, Akr1a1, Cox7a2l, Popdc2, Nudt16l1, Mal2, Slc31a2, Gstt3, Akr1b1, Sptbn1, Fnbp4, Tbca, Spns1, C13h1orf115, Clcnka, Acad8, Dab2ip, Rpl23, Nes, Ivns1abp, Acsl3, Ppp1cc,
Pxmp4, Nme2, UGT1A6, Rpl39, Rhoc, Jade1, Snrnp200, Igfbp5, Itm2c, Nnt, Hnrnpk, Acaa2, Tnfsf12, Cstb, Chmp5, Msrb1, Agrn, Gsta2, Coprs, Slc25a10, Pdia3, Cyb5a, Podxl, Cdkn1c, Tagln2,
Ccdc47, Rce1, Bsnd, Sert1, Tmed2, Slc22a1, Uso1, Capg, Cycs, Pitpnb, Plod2, Slc16a1, Calm2, Wdr1, Rtl8a, Pfas, Clu, Cdv3l1, Atp5mc3, Hpgd, Mrps30, Zc3h15-ps3, Txn1, Pck1, Tacstd2,
Ubr7, Dnajb3, Wls, Ren, Avpi1, Gpha2, Mrfap1, Ddx1, Slco4a1, Acta2, Hao2, Cib1, Micos10, Folr1, Gal, Dusp2, Ctnnal1, Aldh6a1, Pttg1ip, Slc35e3, Ctsl, Itpa, Rps19, S100b, Rpl12,
Sulf2, Mrps5, Ninj1, Bsg, Secisbp2l, LOC100125365, Rere, Son, Atp5f1a, Dusp3, Cmpk1, Lrpap1, Pacc1, Fam98a, Ldhal1, Fmo3, Tsen34, Zfand6, Afg3l2, Inmt, C1qbp, Selenof, Rangrf, Amfr, Sdhb,
Odc1, S100a4, Pecr, S100a16, Slc25a45, Cdipt, Thada, Ephx1, Nfe2l2, Pkig, Palm2akap2, Hprt1, Cisd1, Swi5, Tmed7, Aqp7, Wscd1, Ugdh, Cyp4a8, Slc12a2, Mbd3, Tpm4, Rfng, Sft2d2, Rassf5,
Trappc2, Mrps25, Sae1, Ankrd10, Kcna2, Rpl32, Mecom, Uba2, Mgst1, Acsl4, Ldha, Cltrn, Cdkn1a, Klk1b3, Id3, Rps20, Rpl6, Rack1, Selp, Col18a1, Sypl1, Tle5, Tspan3, Acsm2, Phlda3,
Ctsh, LOC302085, Ndufa5, Gpx2, Gars1, Zfx, Retsat, Prom1, Sumo3, Adamts1, Nedd4, Mgat4b, Psma4, Bkgd, Ttyh3, Txnip, Acadl, Snrpel1, Slc4a11, Tst, Ap2m1, Fxyd2, Atp6ap2, Cdc42, Shisa5,
Ccl2, Atp5f1c, Lzts2, Rarres2, Gsta3, Bzw1, C10h5orf15, Psmd2, Pcbp1

Down-regulated or lower (316):
Vapb, Emc3, Psat1, Tsc22d4, Maf, Col6a3, Cela1, Prlr, Etnk1, Apcs, Atp2b1, Psmb7, Mccc1, Tcp1, Rbp1, Lmcd1, Fkbp5, Pcca, Pgk1, Slc25a30, Tceal9, Hspbap1, Aldh3a2, Ndel1, Depp1,
Rnf19a, Ftcd, Nlrp6, Pccb, Ehhadh, C1qc, Per1, Rin2, Eci3, Src, Abhd17c, Anpep, Sparcl1, Nedd4l, Hnrnpm, Scrn2, Aspg, Sesn1, Dus1l, Hdac6, Cpt1b, Dmgdh, Ivd, Cp, G6pc1,
Fth1, Eef2, Ndufs7, Mdh2, Ca2, Ahcy, Tfam, Zeb1, Chkb, Klf15, Papola, Papss2, Slc4a4, Tmlhe, Rps6, Glod5, Igfbp3, Cox7b, Uqcrh, Dhtkd1, Selenbp1, Trap1, Comt, Cbs, Atp5f1d,
Cmc1, Adtrp, Clpx, Ufsp2, Diaph1, Cops4, L3hypdh, Lad1, Dio1, Dhfr, Wsb2, Haao, Hnrnpf, Tsku, Ints14, Grn, Tyrobp, Plpbp, Slc22a12, Creld2, Cndp1, Pdzk1ip1, Cdo1, Ppp1r1b, Eps8,
Cyb5b, Acadm, Aifm1, Ndrg1, H1f0, Ephx2, Tmem14c, Irf2bpl, Nr1h4, Tcea3, Pnrc1, Vdac2, Dusp7, Tff3, Ggh, Cryz, Bag3, Klc1, Cryab, Atp5mc2, Crym, Galnt11, Aspa, Ddc, Minpp1,
Ddx6, Gda, Mkln1, Hspa8, Hspe1, Slc6a18, Mims1, Mgp, Cops2, Tpp1, Fn3k, Resf1, Pdcd7, Rheb, Ctss, Stau1, Lyz2, Chd1l, Cox5a, Mapt, Klf9, Cdhr5, Lrp2, Urod, Slc25a33,
Suclg1, Sod1, Glmp, Hbs1l, Inpp5f, Ctbp1, Akt1, Znrf1, Ces1c, Serping1, Smpd1, Lamtor1, Hnmt, Ifngr1, Mrps7, Furin, Ndufb2, Slc37a4, Dcn, Khk, Sms, Sgta, Wdfy1, Herpud1, Glul,
Tsc22d1, Dlc1, Cnn3, Tmem252, Defb1, Slc39a8, Cfl1, Dnajb9, Gpbp1, LOC120101643, Tsc22d3, Phpt1, Ccn2, Plpp3, Anp32a, Fhl1, Bckdhb, Cpeb4, Csde1, Ppcs, Ubl3, Gprc5c, Mpst, Cotl1, Mtarc2,
Macrod1, Slc38a2, Pawr, Cxcl12, Crem, Decr1, Zfp354a, Ube2b, Prodh2, P4ha1, Dao, Acox1, Efr3a, Wbp1l, Tpcn1, Acaa1b, Spp1, Tob2, Hspa5, Ptcd3, Adamtsl4, Ppp1cb, Acy1, Stt3b, Clk4,
Echs1, Ugp2, Bmal1, Abhd14a, Egf, Slc19a1, Rhoa, Niban2, C1qb, Prdx2, Mrps35, Col4a1, Xylb, Ipmk, Tor1aip1, Acss2, Gstp1, Slc45a3, Prph, Btbd2, Slc7a12, Atp5po, Fmc1, LOC494529, Aadat,
Prodh1, Tmem256, Ddit4l, Fmo1, Slc3a1, Arpin, Slc22a2, Pnpla2, Rps15, Sdcbp, Slc27a2, Kiaa1191, Slco1a1, Slc25a25, Top1, Nlgn2, Slc6a8, Ndufb8, Ptgds, Mcrip2, Epb41l5, Usp2, Mtmr10, Apoo, Fbp1,
Spred2, Hadh, Rapgef5, Espn, Stx18, Atp1b1, C1qa, Adh1c, Rab29, Ccdc12, Pth2r, Avpr2, Vkorc1, Gramd1b, Bckdk, Dcxr, Hadhb, Mrpl16, Shmt2, Slc25a4, Ergic1, Alas2, Rnaset2, Dpp4, Ces1e,
Nt5e, Rab17, Ifrd1, Rmnd5a, Nat8f3, Hmga2, Prkar2a, Spp2, Ndufb10, Ammecr1l, Dhrs11, Npc2, Snx3, Macroh2a1, Luc7l2, Tln1
